Ifosfamide-17 mg/kg in Saline-Rat-Liver-0.25d
Rattus norvegicus, Enrichr library DrugMatrix

Set type: genes differentially expressed in rat or human cells and tissues after a compound
Resource: https://ntp.niehs.nih.gov/drugmatrix/

Up-regulated or higher (284):
Hibadh, Cideb, Lsm14a, Cyp7a1, Tcp1, Stbd1, Nipsnap3a, Tprg1l, Degs1, Copb2, Fads1, Cyp3a18, Ccdc47, Adora3, Ywhah, Baat, Sert1, Gys2, Ftcd, Urah, Atp5mc1, Pacc1, Cd63, Trappc13, Rab5if,
Pbld1, Tars1, Ifrd2, Tomm22, Pgk1, Snx3, Pole4, Nudc, Phb2, Sod2, Gck, Plpbp, Hadh, Pcbp1, Alas2, Hbs1l, Selenop, Tmt1a, Gbe1, Mgst1, Eif5, Gstm1, Pyroxd2, Cycs, Cyp2c11,
Pgam1, Zfp354a, Hspb8, Nsun2, LOC120102456, Cyp3a23-3a1, Gda, C1qbp, Glod5, Akr1d1, Tubb4b, Cpq, Egln1, Dcxr, Cyp1a2, Rpl12, Tat, Pkig, Fbl, Mal2, Dnajc9, Ppp2ca, Atp6v1a, Ptpn21, Vegfa,
Hfe, Nlgn2, Mrfap1, Cpt2, Cdv3l1, Ifngr1, Akr1c14, RGD1564906, Ephx1, Slc25a25, Vdac2, Sdcbp, Nr1i2, Slc40a1, Upb1, Akr7a3, Slc37a4, Gsr, Atp6ap2, Hadhb, Mpnd, Ptpn11, Grin2d, Uba2, Tns1,
Mdh2, G0s2, LOC679725, Tm4sf4, Rpl23, Acox2, Gclm, Pigr, Ak3, Nat8f3, Zfand6, Ldhal1, Itpa, Hmgcr, Hp, Aldh3a2, Serpind1, Anp32e, Pah, Zfx, Tram1, Tmed2, Slc25a10, Sc5d, Atp1b1,
Ndel1, Pnp, RGD1563521, Wsb2, Stip1, C4bpb, Fmo5, Uso1, Srm, Rps8, Pfkfb1, Taldo1, Tmem97, Pecr, Spcs3, Fmo3, Usp38, Usp14, Stt3b, Sult1a1, Rpl10, Ugp2, Tmpo, Top1, Gdi2,
Stat2, Bri3, Hspa8, P4hb, Hacl1, Eif4g2, Pacsin2, Popdc2, Serp1, Mbd3, Dusp3, Bkgd, Itih4, Dpys, Nherf1, Serpina3c, Cdo1, Snw1, Mrps35, Laptm4b, Acyp1, Ssr2, Ube2f, Msmo1, Cyp2e1,
Mgll, Ctsf, Acy1, C1h19orf12, Acadm, Hprt1, Mtarc1, Gstt3, Acaa2, Cyp2c22, Pon1, Pxmp4, Stag1, Slc25a3, Kti12, Lman1, Smim14, Khk, Acox1, Aox1, Tmem248, Gadd45a, Ncln, Erlin1, Dlat,
Rdh16, Psmc5, Havcr1, Dgat2, Abhd14b, Cbs, Fam98a, Ipo7, Cpeb4, Gars1, Ccl11, Hspa5, Inmt, Dnaja2, Inpp5f, Prodh1, Copz1, Fth1, Larp4b, Stard7, Pgrmc1, Tardbp, Selenbp1, Immt, Cyb5a,
Acsl4, Alcam, Gpat4, Uox, Adi1, Exosc5, Dctn5, Akr1a1, Ehhadh, Ahcy, Mcrip2, Sec23b, Atp5mc3, Trir, Pon2, Rhot1, Cfi, Stard10, Rb1, Ugdh, Tfrc, Sec11a, Fmo1, Esd, Ubl3,
Hspe1, Ppp1r3c, Apoo, Dus1l, Lcat, Ppif, Cmpk1, Gclc, Hhex, Nus1, Tsku, Spp2, Gamt, Itih3, Dalrd3, Plbd2, Slc2a2, Gc, Guk1, Tsc22d1, Copa, Creld2, Hmgn1, Sult2a1, Vdac3,
Adh1c, Mif, Rnasek, Ddx1, Cp, Chordc1, Ankrd13c, C17h6orf62-ps1, Cpn1

Down-regulated or lower (316):
Gucy1b2, Hand1, Psme1, Rpsa, Pmvk, Sds, Ltap1, Mrpl41, Ca5a, Psmb7, Ppp1ca, Pnrc2, Naxe, Tst, Fbxw5, Glul, Slpi, Amfr, Eif2s2, Serping1, Col18a1, Clpx, Tmem223, Rbp1, Tceal9,
Dnase1l3, Egfr, Slc7a9, Map2k5, Rbm25l1, Fasn, Rarres2, Kat2b, Ugt2b15, Pip4p1, Acly, Pck1, RT1-Da, Cxcl12, Uqcrh, Orm1, Fetub, Mat1a, Pemt, Hmgcs1, Ctss, Slc39a4, Cox7b, Slc25a30, Pfdn5,
Acsl1, Sigmar1, Selenow, Serpina10, Itm2c, Slc10a1, Ppdpf, G6pc1, Psmb9, Use1, Azgp1, Commd6, Cox7a2l, Psma6, Socs2, Rps17, Cpb2, Eef1b2, Gnmt, Icam1, Paxx, Isca2, Ypel3, HSD3B, Crot,
Cmbl, Trappc6a, Lsr, Fkbp11, Oas1k, Stradb, Mrpl32, Rps10, Ube2l6, Rpl6, Usp18, Gckr, Nsa2, Slc22a7, Samm50, Cavin3, Cd74, Sar1b, Tcp11l2, Crem, Acaa1b, Prodh2, Klf9, Anapc11, Pts,
Prdx2, Rps6, Nme1, Nr0b2, Fabp7, Cdip1, Atp5mf, Ndufb11, Hsd17b2, Mrpl16, Alb, SULT1C1, RGD1309362, Rps20, Igfbp3, RGD1565157, Amacr, Tmem256, Rpl32, Ube2b, Tmem205, Cib2, C3, Mgat4b, Unc50,
Rnaset2, Abcc6, Rps19, Cyp2a2, Rhoa, Washc3, Tbca, Naxd, Ran, Rnf19a, Pxmp2, Cbr4, Psmb3, RGD1561181, Rab11a, Arhgef19, Tmem50a, Tmem176a, Prdx4, Cox14, Psmb10, Lamtor1, G6pd, Acp3, Fcna,
Unc5a, Kynu, Prdx1, Swi5, Sult1b1, Pnpt1, Dnajc15, Abat, Cyp2c6, RGD1565889, Apoc1, Atp5pb, Rps15, Hpn, Mrpl14, Dram2, Sub1, Mvd, Ube2r2, Tmed7, Rab38, Xirp1, Zeb1, Ccl6, Cyp51,
Uxt, Lamp2, Reep6, Clic2, Serpina3m, Hrg, Bsg, Dmac1, Srsf5, Usp3, Fgb, Mat2b, Cela1, Abcc2, Arl1, Hao2, Etfb, Fads2, Cstb, Retsat, Hsd17b10, Tpt1, Apoe, Wdr45, Ethe1,
Ccs, Cebpa, Fabp1, Rpl39, Rpl10a, Bckdhb, Csde1, Atp5po, Apoa1, Rpl35a, Psma5, Gjb1, Erp29, Acad8, Mrpl9, Enpep, Tmbim6, Timm10, Depp1, Klkb1, Fcgrt, Ciao2a, Prph, Txn1, Desi2,
Cdc50a, Myd88, Creg1, Pfdn1, LOC120101643, Sparc, Rida, Selenoh, Znrf1, Tcea3, Mrps7, Fmc1, Rnase4, Cth, Luc7l2, Arap1, Ddc, Psma4, Ndufb8, Mterf4, Pdia5, Chrac1, Tnfrsf9, Nedd8, Insig2,
Cisd1, CES5, Abcb11, Sult1e1, Eci3, Psma2, C4bpa, Enpp2, Apoa5, Cyp4f6, Hsd3b7, Srrm2, Adh4, Gldc, Gnpnat1, Rnls, Acat1, Fbp1, Ei24, Acads, Sdf2l1, Nme3, F10, Apoa2, H1f0,
Slc22a18, Stac3, Tpsb2, C1qb, Cd302, Timm8a1, Nudt7, Rbm8a, Calm2, Uqcc2, Litaf, Tmem14c, Rbis, Pnrc1, C9, Ube2z, Mgmt, Ca3, Nupr1, Cmc1, Anp32a, S100a16, Aif1, Rnf139, Cdh1,
Gch1, Mrpl43, Mbl1, Emc3, Dhrs3, Plpp3, Babam2, Sdc2, Lrp1, Gdf15, Fkbp1a, Comt, Ndufb7, Lmbrd1, Reln, Gk
